Organism: Homo sapiens
Source: CM4AI KOLF21J CRISPRi Gene Perturbation Atlas, Harmonizome

Up-regulated genes (250):
ABCC2 ACADL ACP4 ACTL10 ADAMTS5 AGMO AGTR1 AKR1B15 AKR1C2 AKR1C4 ALS2CL ANGEL2 ANGPTL8 ANKS4B AP1G2 APOL6 ARF5 ARFGEF2 ARL13A ARNT2 ATG4D ATP4B ATXN2L BAG6 BHLHA15
BMP6 BRD3OS C17orf107 C20orf204 C4orf50 C5AR2 CACNG4 CADM3 CAGE1 CARNS1 CATIP CBLN3 CC2D2B CCDC78 CDH10 CEBPA CEP63 CES4A CFAP53 CFAP65 CFAP97D2 CHRM1 CHRND CIMAP2 CIROZ
CLCNKB CLEC20A CNR2 COL9A2 COX7A1 CPLX1 CPZ CRYBB3 CSDC2 CST7 CTNND2 CYP2A13 CYP3A4 DDX53 DECR2 DEFB134 DNAI2 DQX1 DUSP29 DYSF EDDM3A EIF3CL ELOA2 ELOVL3 ERFE
ESR1 EVPLL EVX2 FAM163A FAM222B FAM240A FAM3D FBXL15 FBXO40 FDXACB1 FGF22 FIBIN FRMPD2 FZD1 GAD1 GCNT4 GDPGP1 GFRA3 GH2 GIPC3 GLUD2 GLYATL3 GOLGA6B GPHA2 GPR139
GPR20 GPR68 GSK3A HAS1 HAUS2 HEXD HEY1 HK3 HNF1A HPD HTR1F IFT57 IL17B IL1R2 ILDR2 INHBA IQCN IRX1 IRX3 ISM2 KCNK4 KCNK7 KLRK1 LARP7 LBHD1
LECT2 LGI1 LIN37 LIPF LMNTD2 LMOD3 LORICRIN LYZL1 MAEL MAGEA8 MAN2A2 MAPK4 MBOAT7 MEIS1 MLIP MMP12 MRLN MYOM2 NFIX NKX3-1 NOX1 NPAS4 NPIPA8 NRG2 NUP54
NXPH4 OC90 OCM OPRM1 OR51L1 OR51Q1 OR7C1 OR8J1 OXTR PABPN1L PAGE4 PALMD PAX6 PBOV1 PCDH8 PCDHA1 PCDHB13 PCDHGA2 PFKFB1 PIH1D2 PKLR PKNOX1 PLA2G10 PLN PNMA8B
PODNL1 PON1 PPARG PPP1R14C PRCD PRSS23 PSTPIP1 PTHLH PXDC1 RAB22A RAI2 RASSF2 RASSF3 RBM3 RGL4 RHAG RHOV RHOXF2 RNF224 ROPN1 SACK1A SCN2A SCN2B SELPLG SEPTIN14
SFMBT2 SFRP5 SH2D6 SLC22A11 SLC26A4 SLC28A3 SLC38A8 SLC6A2 SLCO1C1 SNTN SOST SOSTDC1 SP2 SP7 SPDYE1 SPTBN5 STAR SUN5 SV2A TBC1D3L TBC1D9 TBX15 TBX22 TEX29 TMEM139
TMEM151A TMEM89 TMIGD2 TNC TNFRSF19 TNFSF9 TNNT2 TRIM54 TSGA10 TTC36 UCP1 VWC2L XKRX ZBP1 ZC3H7B ZG16 ZHX3 ZIC4 ZMYM3 ZNF208 ZNF331 ZNF630 ZNF831 ZNF875 ZPBP

Silenced gene: ZFYVE9
